abamectin-2519
Homo sapiens, Harmonizome dataset CMAP Signatures of Differentially Expressed Genes for Small Molecules

Set type: small molecule perturbation
Association: gene-small molecule associations by differential expression of gene following small molecule perturbation
Measurement: gene expression by microarray

Increased expression (99):
POFUT1, HGF, RTN1, ASAP3, BLTP1, PTPN12, STS, CAVIN1, NCOR2, USH1C, ITGB5, UPK2, B3GALNT1, PTGER1, HFE, MAPK7, SPTAN1, LPAR3, FOSB, FUS, CD163, ZER1, KCND3, PRKAR1B, ADRA2C,
RAP1GAP2, PRO2964, NFKBIL1, BMP8B, MDM2, GNB3, FRMD8, MPL, ARID1A, AOAH, SBNO1, NPHP1, ANGPTL2, PRSS53, SIRT5, KLHDC8A, SLC1A3, PLSCR3, NPAS2, FOXP3, KRT32, ZXDB, LAMA4, IGLV3-19, GABARAPL1,
ROCK2, INPP4A, IGFBP2, IFITM1, ARMCX4, KYNU, ZNF771, RAP1GAP, SLC12A7, POMT2, NCOA3, CDKN1C, IQCC, XIAP, DUSP1, ELN, ZNF235, E2F5, SLC16A2, SRPK3, MEF2C, GGA1, MANSC1, CDS2, STRA6,
NAB2, ZNF286A, MTMR7, FN1, BEST2, C8A, SLCO1B1, EPCIP, MUC1, ARHGAP35, VPS13A, NRP1, ROM1, RASAL2, ACOX1, CLCN4, LPAR1, NIPAL2, MFNG, CENPO, ADAM22, KRIT1, DUOX1, GSDME

Decreased expression (98):
CROT, RPUSD2, TNS2, C1orf56, GIT1, AP5S1, ZNF268, ZNF329, PHOX2A, APOH, GPX2, INF2, NOC4L, GLRA1, AMDHD2, KLHL36, DNAJA4, CDON, MGP, TEDC2, TCTA, ME3, CPTP, WDR62, RASAL1,
PODNL1, ZNF675, LOC257152, CHRNB1, COL19A1, SULT1B1, LTBP3, SERINC5, MICOS10P1, HS1BP3, EEIG1, DDX31, NOD1, STAT5A, STEEP1, CD300C, APBB1IP, NXF2, ACADS, HCG4, DNAL4, GNB1L, MYO1E, OLR1, DOK3,
ATAT1, DNAH17, ZBTB6, SLC25A23, AXIN1, GNG3, KANSL1L, H2BC10, GABRA2, DYM, STX1A, OXTR, LATS1, GPRIN2, ARAP3, KLHL21, HAAO, WWC3, CPNE7, RNF122, SLC2A8, FKBP14, ARG1, TPM3, EFNA3,
SLC20A2, MACF1, ERO1B, CLCF1, CD69, SCN10A, TMEM134, FCGR3B, OLAH, BHLHE41, ERN2, TSPAN5, USB1, CTC1, PLEKHG6, GPRC5C, SMYD5, HOXA5, PENK, TRIM36, PADI2, CTSD, CRELD1
